GPR55
Homo sapiens, Harmonizome dataset LINCS L1000 CMAP CRISPR Knockout Consensus Signatures

Link: https://ncbi.nlm.nih.gov/gene/9290
Set type: gene perturbation
Association: gene-gene associations by differential expression of gene A following perturbation of gene B
Measurement: gene expression by L1000 assay

Increased expression (250):
DNAJA3, HSPB1, HBB, PRDX2, SLC6A8, SELL, STOM, SERPINB9, SLC16A1, SLC4A1, AHSP, EIF1AY, NRN1, SFRP1, FIS1, TGM2, JCHAIN, HBD, GZMK, LXN, BCL11B, LMO3, LGALS13, PBX1, CSGALNACT1,
CA2, EPB42, SELENBP1, RPS4Y1, AKAP7, SIAH2, ACP3, BTN3A2, KDM5D, ALAS2, ENPP2, HMBS, ENO2, BCL11A, LEF1, TSPAN13, PTCH1, NUP37, NID1, RGS1, LAMP3, CDC20, NME4, SPRR1B, GYPC,
CHPT1, EIF2AK2, ARG1, GZMA, RAD23B, TAL1, PRC1, GIMAP4, P2RY14, SVIL, PDE4B, ECI2, SELENOP, ANKS1B, GIMAP5, DLGAP5, CCNA2, BANK1, ELP1, ZHX2, CCR7, IL2RB, CD2, CENPF, FGF13,
DHTKD1, IL13RA2, FOXF1, CETN2, MPHOSPH8, BTN3A1, RAB38, DES, MNDA, TENT5C, NUCKS1, TNC, DEPDC1, CHKB, NEK7, CLIC2, KRT1, PSIP1, CUL4B, GJA1, GALNT12, TFPI, DCK, ASPM, FZD6,
KIF20A, XK, MSRB2, TOP2A, PRF1, TMEM106B, KCNN4, NEK2, ACTB, LANCL1, CLCN3, LAMA4, PUM2, TNFSF10, BUB1, GCH1, ASF1B, RRM1, IL33, MYO1C, PON2, CLCA2, SKIC8, SCD5, GPR171,
SERPINE2, TSPAN6, CPOX, PRAME, SLC35A3, TMEM158, AMD1, MRTFB, MAGED1, EHBP1, DHRS11, CBX7, DCPH1, HLA-DOB, PEX3, SPINK5, BACE2, CXCL9, SLC25A37, TYRP1, NES, CDK19, CXCL13, CD93, IGFBP2,
ITGA6, RHOA, SMC2, SEPHS1, ZMYM3, CD27, NIPSNAP1, TTK, JADE1, PRKCH, KPNA3, ASF1A, PPA2, TSC22D1, MAT2B, TADA2A, MAD2L1, ATP2B4, DMTN, MDFIC, CAV1, CYP4F3, GNG10, RHOH, ALDH9A1,
NUP43, SRP9, FGFR3, CRTAP, LY75, CXCL10, HMMR, NIPSNAP2, CAV2, IMPA2, PIP5K1B, RFC3, H1-10, IARS2, TRMT5, BTN3A3, MMP12, NMT2, GPR18, TPX2, CD3E, SET, SIDT1, CAND1, TLK1,
SRSF1, SLC2A1, ATG5, RAB13, C1R, CHIT1, MOXD1, NELL2, HHEX, GANAB, CHRDL1, B3GNT1, SUB1, GIMAP6, MARCHF8, FCER1A, ISCA1, TNFAIP8, COPS4, IL2RG, HMGB2, SIRPG, KAT2B, HPF1, PTPRZ1,
CD34, TBX3, RMND1, COL18A1, ASH2L, KRT6A, LYZ, AQP1, ISG20, EIF4B, APOBEC3B, NHERF1, ERLIN2, PPP3CA, DNASE1L3, AZF1, SLC22A4, GSTO1, HSDL2, THBD, IL27RA, FSTL1, CARMIL1, KLRB1, DUT

Decreased expression (249):
TIMM22, ADO, MMP1, SCGB2A1, XIC, SFRP4, HSPA1A, APOD, SCG5, CHAC1, SPINK1, SCGB2A2, PDGFRA, PLAAT3, GABRP, IPO13, THBS2, KRT19, LCN2, HTRA1, HSPA6, PLLP, PROM1, GADD45A, PTN,
VTCN1, INHBA, SMAD7, IER5, HS2ST1, SNAI2, ASRGL1, DDAH1, MMP7, LYN, KRT23, CTSD, TAGLN, SPATA20, BIK, DHRS2, PTK2B, COMP, FTH1, ACTA2, BAMBI, EGR2, SLPI, MBL2, SCGB1D2,
G0S2, BGN, CD9, CEMIP, DCN, CYP1B1, AGAP1, LRRC15, SMYD3, MUC16, KRT14, NOTCH1, CDH11, CLDN10, SLC38A1, BRD2, AKR1C2, HOMER3, POSTN, DEFB1, ZIC1, CRABP2, ANXA4, EFHD1, CRISP3,
PELI1, TCTA, LAMP5, SHB, ANKRD11, CHIC2, AREG, SGK1, STC2, IL17RB, CLDN3, SEMA5A, RTN3, DKK1, HMOX1, SUPV3L1, SERPINB2, SERPINA5, VNN1, CYBA, ECM1, CP, CDKN1A, ASS1, GAS6,
AMOTL2, HDAC9, ASPN, SLC2A6, STS, NEAT1, H1-2, H2BC5, FBXO2, JMJD1C, SLC20A1, FGF1, YTHDF1, QPRT, RGS4, FST, IRX5, ISG15, WASL, INAVA, THBS4, S100A11, SCPEP1, TSPO, CCN2,
MB, PODXL, ZNF415, RUNX1, PTPRE, ELF3, TDO2, MFAP3L, CXCL8, EVI2A, PEG3, SNF8, CLCN4, AKR1B1, EPHX1, CX3CR1, GATA6, COL16A1, TM4SF1, NOL3, ZNF706, GOT1, EGR1, DACT1, HIP1R,
CTBP2, GPNMB, SLC36A1, TTYH1, MVP, KLK10, THBS1, DSP, AMIGO2, MFAP5, NRBF2, RGL1, NT5E, NARS1, MXRA5, ARHGAP22, EVI5, SWAP70, COL9A3, VAV3, UPP1, CCL20, RAMP1, RGS16, RGS19,
KRAS, KIF1A, SPRED2, NACAD, PUDP, NUPR1, BPIFA1, MMP19, H2AC6, ARHGEF7, KRT7, ELN, GAREM1, MEX3C, EPS8L1, GBA1LP, DPP4, CEL, SGCE, KIF13B, TFPI2, ZNF91, CILP, VASP, SQSTM1,
ABCA2, KLK11, OSBPL1A, SSBP2, POLR2D, BCAS1, C14orf132, DNAJB1, OSBPL3, UBE2L6, CLEC11A, RALA, KLF6, TIMP2, PABPC4, NBPF10, TNFRSF10B, ZNF423, PPP1R16B, RRAGC, COL10A1, HIP1, RABGGTB, MLPH, COL3A1,
ENPP1, NEU1, RPS27L, PPIF, SYNDIG1, DOHH, WDR7, EDN1, VPS4B, HAS1, MGLL, AKIRIN1, MICB, CLIP2, DMTF1, SEPHS2, DAB2, KLK5, SYNJ2, MACROH2A1, C3AR1, PDGFRB, GOLGA8A, CALM3
